Ubiquitinated Soluble Proteins In The Brains Of WT Mice PMID31138642
Homo sapiens, Enrichr library HDSigDB Human 2021

Study: PMID:31138642
Set type: gene signatures collected for Huntington's disease research
Resource: https://www.hdinhd.org/

Genes (105):
- PGK1 (phosphoglycerate kinase 1)
- DDB1 (damage specific DNA binding protein 1)
- STXBP1 (syntaxin binding protein 1)
- MDH1 (malate dehydrogenase 1)
- ALDOA (aldolase, fructose-bisphosphate A)
- EEF1A1P5 (eukaryotic translation elongation factor 1 alpha 1 pseudogene 5)
- PPP2CA (protein phosphatase 2 catalytic subunit alpha)
- MFN1 (mitofusin 1)
- ATP2B2 (ATPase plasma membrane Ca2+ transporting 2)
- KCNA1 (potassium voltage-gated channel subfamily A member 1)
- TUBB3 (tubulin beta 3 class III)
- AP2A2 (adaptor related protein complex 2 subunit alpha 2)
- NECAB2 (N-terminal EF-hand calcium binding protein 2)
- SGTB (small glutamine rich tetratricopeptide repeat co-chaperone beta)
- PTEN (phosphatase and tensin homolog)
- EIF5AL1 (eukaryotic translation initiation factor 5A like 1)
- TOLLIP (toll interacting protein)
- CAPZA2 (capping actin protein of muscle Z-line subunit alpha 2)
- SEPTIN7 (septin 7)
- USP14 (ubiquitin specific peptidase 14)
- TPI1 (triosephosphate isomerase 1)
- NAE1 (NEDD8 activating enzyme E1 subunit 1)
- LIN7C (lin-7 cell polarity scaffold C)
- INSR (insulin receptor)
- RPL3 (ribosomal protein L3)
- COPS2 (COP9 signalosome subunit 2)
- BIRC6 (baculoviral IAP repeat containing 6)
- CAMKV (CaM kinase like vesicle associated)
- SEPTIN11 (septin 11)
- DCUN1D1 (defective in cullin neddylation 1 domain containing 1)
- CLIP3 (CAP-Gly domain containing linker protein 3)
- DLG4 (discs large MAGUK scaffold protein 4)
- LANCL2 (LanC like glutathione S-transferase 2)
- ADD1 (adducin 1)
- ST13P5 (ST13, Hsp70 interacting protein pseudogene 5)
- NEFM (neurofilament medium chain)
- SMIM14 (small integral membrane protein 14)
- PSMA5 (proteasome 20S subunit alpha 5)
- SLC15A4 (solute carrier family 15 member 4)
- PRKCB (protein kinase C beta)
- HARS1 (histidyl-tRNA synthetase 1)
- CLIC5 (CLIC family member 5)
- EEF1A1 (eukaryotic translation elongation factor 1 alpha 1)
- CKMT1A (creatine kinase, mitochondrial 1A)
- ITPR1 (inositol 1,4,5-trisphosphate receptor type 1)
- ST13 (ST13 Hsp70 interacting protein)
- RPS13 (ribosomal protein S13)
- CDK5 (cyclin dependent kinase 5)
- HNRNPK (heterogeneous nuclear ribonucleoprotein K)
- COMTD1 (catechol-O-methyltransferase domain containing 1)
- NUP93 (nucleoporin 93)
- PRKAR1B (protein kinase cAMP-dependent type I regulatory subunit beta)
- UBE2R2 (ubiquitin conjugating enzyme E2 R2)
- ATP1A3 (ATPase Na+/K+ transporting subunit alpha 3)
- SPTBN1 (spectrin beta, non-erythrocytic 1)
- GPI (glucose-6-phosphate isomerase)
- UBE3A (ubiquitin protein ligase E3A)
- CA2 (carbonic anhydrase 2)
- VCP (valosin containing protein)
- HIP1R (huntingtin interacting protein 1 related)
- DARS1 (aspartyl-tRNA synthetase 1)
- NOAZFP (nucleolar atypical zinc finger)
- GPR37L1 (G protein-coupled receptor 37 like 1)
- MTX1 (metaxin 1)
- CAMK2A (calcium/calmodulin dependent protein kinase II alpha)
- RHOG (ras homolog family member G)
- RAC1 (Rac family small GTPase 1)
- NAP1L1 (nucleosome assembly protein 1 like 1)
- AHCYL1 (adenosylhomocysteinase like 1)
- CKMT1B (creatine kinase, mitochondrial 1B)
- PPID (peptidylprolyl isomerase D)
- EIF5A (eukaryotic translation initiation factor 5A)
- SNAP91 (synaptosome associated protein 91)
- PSAT1 (phosphoserine aminotransferase 1)
- DOCK4 (dedicator of cytokinesis 4)
- GCN1 (GCN1 activator of EIF2AK4)
- VARS1 (valyl-tRNA synthetase 1)
- TNPO2 (transportin 2)
- PLCB1 (phospholipase C beta 1)
- HSPA1A (heat shock protein family A (Hsp70) member 1A)
- MBLAC2 (metallo-beta-lactamase domain containing 2)
- PFDN6 (prefoldin subunit 6)
- GNG5 (G protein subunit gamma 5)
- HSPA8 (heat shock protein family A (Hsp70) member 8)
- PFKP (phosphofructokinase, platelet)
- HTT (huntingtin)
- CCT6A (chaperonin containing TCP1 subunit 6A)
- ST13P4 (ST13, Hsp70 interacting protein pseudogene 4)
- SEC23IP (SEC23 interacting protein)
- PCBP2 (poly(rC) binding protein 2)
- ACOT7 (acyl-CoA thioesterase 7)
- SEC14L2 (SEC14 like lipid binding 2)
- RANBP2 (RAN binding protein 2)
- DYNC1H1 (dynein cytoplasmic 1 heavy chain 1)
- CMIP (c-Maf inducing protein)
- ANXA6 (annexin A6)
- SYN1 (synapsin I)
- HSPA1B (heat shock protein family A (Hsp70) member 1B)
- GNG5B (G protein subunit gamma 5B)
- AK1 (adenylate kinase 1)
- ABCB1 (ATP binding cassette subfamily B member 1)
- MAOB (monoamine oxidase B)
- PIP5K1C (phosphatidylinositol-4-phosphate 5-kinase type 1 gamma)
- RPS17 (ribosomal protein S17)
- GLUL (glutamate-ammonia ligase)
